# Vinblastine-0.08 mg/kg in Saline-Rat-Bone marrow-1d

Organism: Rattus norvegicus
Source: Enrichr library DrugMatrix
Set type: genes differentially expressed in rat or human cells and tissues after a compound
Resource: https://ntp.niehs.nih.gov/drugmatrix/

Up-regulated or higher (337):
Abcb6, Abtb1, Acta2, Adgre5, Adora3, Adrb2, Adss2, Akr1a1, Akt2, Alox15, Alox5ap, Anapc2, Ap2m1, Apoe, Arhgap18, Arhgap45, Arhgdib, Arhgef3, Arl4a, Arpc1b, Atosb, Atp1b3, Atp5mc1, Atp5mc2, Atp5mf,
Atp5pb, Atp5po, Bach1, Banf1, Bcap31, Bcas2, Bnip3l, Bola3, Bpgm, Bsdc1, Btf3, Bud23, Bzw1, C17h6orf62-ps1, C1h11orf98, C1qa, C1qb, C1qbp, C1qc, Ca2, Canx, Cavin2, Cbln2, Ccl6, Ccnl1,
Cd36, Cd48, Cd53, Cd74, Cdc25b, Cdca8, Cdip1, Cdr2, Cdv3l1, Cfl1, Chchd3, Chd3, Churc1, Clec4a3, Cmpk2, Col4a1, Copa, Cox18, Cox5a, Cox7b, Cpeb4, Creg1, Csrp1, Ctbp1, Ctla2a,
Ctsh, Ctss, Ctsz, Cuta, Cxcl12, Cycs, Degs1, Dek, Dennd5a, Dhrs1, Dlgap5, Dnase1l3, Dstn, Dusp11, Dusp7, Dynll1, Eef1e1, Eif2s1, Eif2s2, Eif4a1, Eif4e2, Eln, Emb, F5, Fam111a,
Fam3a, Fam76a, Fam98a, Fbxl5, Fcgrt, Fcna, Fech, Fem1b, Fermt3, Fgf9, Fgl2, Fhl1, Fnbp4, Fth1, Furin, Gabarap, Gadd45a, Gatad1, Gch1, Gclm, Gda, Gdi2, Ggh, Git2, Glul,
Gmfg, Gpnmb, Gss, Gstp1, Gtpbp2, Gypc, Hemgn, Hk1, Hmga2, Hnrnpm, Hsbp1, Hspe1, Ifit1, Ifngr1, Ilk, Inhbe, Ipo7, Irak1, Irf7, Isca1, Itm2c, Itpa, Jagn1, Jtb, Kcna2,
Kctd4, Khdc4, Khk, Kti12, Lat, Lbr, Lcp1, Ldha, Lgals3bp, Lmo4, LOC100910973, LOC120101643, LOC120102456, LOC685020, Lrba, Lsm12, Lyz2, Macroh2a1, Mag, Map2k5, Map4k2, Mdh2, Mki67, Mkrn1, Mmp14,
Mpp1, Mrpl17, Mrpl18, Mrps5, Mtarc2, Ndel1, Ndufaf8, Ndufb10, Ndufb8, Nedd4, Nedd4l, Nedd8, Nfe2, Nme1, Nme2, Npc2, Npm1, Nptxr, Npy, Numb, Nxt1, Odc1, Ola1, Orai1, Papola,
Papolb, Pcna, Pdlim1, Phospho1, Pilrb2l2, Pklr, Pla1a, Plcl2, Plrg1, Pnrc2, Ppif, Ppp1cc, Ppp1r18, Ppp2r1b, Prdx1, Prdx2, Prelid1, Prf1, Prpf39, Prph, Prps1, Prr14, Psma1, Psma5, Psmb7,
Psmc2, Psme1, Ptcd3, Ptprc, Pts, Rab8b, Rack1, Raly, Rasa3, Rasl10b, Rb1, Rbm10, Rbpms2, Resf1, Rfc1, RGD1561181, RGD1565157, Rgr, Rgs19, Rheb, Rnf10, Rnf139, Rpl10, Rpl10a, Rpl12,
Rpl29, Rpl32, Rpl35a, Rpl39, Rps19, Rraga, Rsad2, Rsl1d1, RT1-Da, S100b, Sdcbp, Sdhb, Selenof, Selenop, Selenow, Sephs1, Septin5, Sert1, Sesn1, Sgta, Shmt2, Sike1, Slain2, Slc25a3, Slc40a1,
Slpi, Sltm, Slu7, Smad5, Smco4, Smpd1, Snrnp200, Snrpel1, Snx3, Sod1, Sod2, Spag9, Sparcl1, Spc24, Spcs3, Sptbn1, Srsf11, Stmp1, Stradb, Sub1, Swi5, Tagln, Taldo1, Tarbp2, Tcp1,
Tgfbr1, Timm23, Tle5, Tln1, Tmed10, Tmed2, Tmed7, Tmed9, Tmem223, Tpm4, Tprg1l, Tpt1, Trak2, Tram1, Trir, Tsc22d1, Tspan8, Ttn, Ttyh3, Txnip, Ube2b, Ubqln4, Unc119, Uqcrh, Urah,
Urod, Uso1, Usp14, Vcam1, Vdac3, Vwf, Wdr45, Wipf1, Xpo7, Ypel3, Ypel4, Zfx

Down-regulated or lower (263):
Abcb10, Acsl4, Acyp1, Akap17a, Alad, Alas2, Anapc11, Anapc15, Ankmy2, Ankrd52, Anp32a, Anp32e, Anxa1, Ap1s2, Arap1, Arhgap11a, Arrb2, Asb6, Asic3, Atg101, Atp2b1, Atp5f1a, Atp5f1c, Atp6ap2, Atp6v0b,
Atp6v1c1, Axin1, B3GNT1, Baz1b, Brpf1, Calm3, Carhsp1, Cbx5, Ccna2, Cdc45, Cdc50a, Cdca4, Cdk19, Cdkn2c, Chst12, Cib1, Cic, Cisd1, Ckap5, Clk4, Cln6, Clp1, Clta, Cma1, Cndp1,
Cnot10, Col1a1, Col2a1, Commd8, Copb2, Cops6, Cox7a2l, Cstb, Ctdsp1, Ctse, Ctsf, Cxxc5, Dapk1, Ddx6, Dhrs11, Dnajb6, Dnajc9, Dnpep, Dpp7, Dut, Eef1b2, Eif5, Espl1, Ewsr1, Fam120a,
Farsb, Fbxo9, Fcnb, Fen1, Fmnl3, Gatad2b, Gga3, Gins1, Glcci1, Glod5, Gnb1, Gpsm3, Grk2, Grn, Gsta2, Gusb, Haus4, Hbs1l, HIAT1, Hipk1, Hmgb1, Hmgn1, Hnrnpk, Hopx, Hspa8,
Igfbp5, Ikzf5, Immt, Incenp, Jchain, Kdelr1, Kel, Kif15, Kifc1, Klf4, Kmt5c, L3mbtl2, Lamtor2, Laptm4b, Larp4b, Lcn2, Lgals3, Lig1, LOC366772, LOC685548, LOC690109, Lrpap1, Lsm14a, Lsp1, Lyl1,
Maf1, Maml3, Mcm4, Mdc1, Mgat3, Mgst1, Minpp1, Mknk1, Mmp9, Mrpl43, Mrpl45, Mrps31, Mrps35, Msrb1, Mta2, Mthfd2, Myadm, Mybl2, Myh9, Myo9b, Nap1l4, Ncaph2, Ncln, Ndufa5, Ndufb11,
Nkg7, Notch2, Nploc4, Nudt16l1, Nudt21, Nup210, Nup93, Pabir1, Pacc1, Pan3, Pcbp1, Pgap6, Pgk1, Pglyrp1, Pik3cd, Plac8, Plbd1, Pnpla2, Popdc2, Ppp1ca, Ppp1r9b, Prc1, Prg2, Prkd3, Prr13,
Psma2, Psmb3, Psmc4, Pth2r, Ptpn18, Ptpn6, Puf60, Pygo2, Racgap1, Ran, Rbbp6, Rbm3, Rere, Rfc2, Rgs12, Rhog, Rnaset2, Rnpep, Rnps1, Rpia, Rpl6, Rps10, Rps15, Rps20, Rps8,
Rpsa, Rrp1, Runx1, S100a4, S100a9, Sars1, Septin1, Sf3b2, Smap2, Snrpb, Snw1, Son, Sp4, Sparc, Spp1, Srgn, Srrm2, Srsf5, Ssr2, Stat3, Stk10, Stk38, Stmn1, Stt3b, Syvn1,
Tacc3, Tacr1, Tardbp, Tcf19, Tk1, Tmem134, Tmem14c, Tnfsf13, Tollip, Tor1aip1, Triobp, Tsc22d4, Tsen34, Tuba1b, Tubb4b, Tubb5, Txn1, Tyrobp, Uba2, Ubl3, Ubxn6, Uhrf2, Unc93b1, Use1, Usf2,
Usp3, Vdac2, Vps51, Vsir, Wbp2, Wdr1, Xpo1, Ywhah, Zbtb7a, Zdhhc16, Zfand6, Zfp469, Zfp644
